DDX1
Homo sapiens, CM4AI KOLF21J CRISPRi Gene Perturbation Atlas, Harmonizome

Up-regulated genes (260):
ABCC1, ACOD1, ACOT6, ACTL7A, ADTRP, AFF1, AGAP1, AMH, AMPD1, ANK2, ANKHD1, ANKRD18B, ANP32E, ANXA13, APBB1IP, APLF, APLN, APOD, APOH, ASB12, ASIC3, ASS1, ATP13A4, AVPR1B, AWAT1,
AZGP1, BAHCC1, BCAT1, BCL2L15, BHLHE40, BLID, BPNT1, C13orf46, CA9, CABP4, CCDC77, CCDC92, CCER2, CD33, CD68, CD8B2, CDIN1, CDK17, CECR2, CENPP, CEP43, CFAP97D2, CLCNKA, CLDN16, CLEC6A,
CNTNAP3, CRTAM, CRYGA, CRYGN, CSAG2, CST7, CTRB1, CXCR5, CXCR6, CYBB, CYP2A6, DAPP1, DCAF7, DDIT4, DENND4B, DIPK1C, DLX4, DMBX1, DMGDH, DNAAF1, DNAJB13, DNASE2, DNM1L, DOCK1, DPH6,
DYDC1, EBLN2, EDNRB, EIF1, EIF2S3B, EPS15, ERICH6B, ETS1, EVI2B, FAM219A, FAM221B, FAM81B, FBXL22, FCMR, FCN3, FGF9, FLRT3, FMO2, FRG2C, G0S2, GABPB2, GADL1, GCOM1, GGN, GJD4,
GLP1R, GMPR, GPX3, GPX8, GRID2, GRIN2C, H2BC17, HAS1, HMGA1, HOMER2, HOXD1, HSPA1L, HTD2, HTR1F, IGDCC4, IL22RA2, IL36R, IL9R, IRAG2, IRX5, ITPKA, ITPR3, JDP2, KCNE1, KCNIP3,
KCNK4, KCNT2, KLK12, KLK15, KRT19, KRT80, KRTAP5-11, LILRB3, LMCD1, LMX1A, LRP4, LRRC10B, LRRC31, LRRC63, LRRC73, MAGOHB, MAP1B, MAP3K6, MATCAP2, MEPE, MMP10, MTHFD1L, MUC6, MUCL3, MYADM,
MYCT1, MYMK, MYO16, MYOM3, N4BP2L2, NBPF20, NFE2L1, NLRC3, NOC4L, NOL4L, NOS1AP, NOX3, NUPR1, OPA3, OPRL1, OR13A1, OR2A12, OR52N2, OR9H1, OSR1, OTOP1, OTP, PAGE2B, PARP9, PATE4,
PCDHA7, PCDHB13, PCDHGA12, PCK2, PCP2, PDZD4, PERP, PEX5L, PHGDH, PPBP, PRH2, PRR18, PRSS22, PRTN3, PSAT1, PTPN7, PTPRG, PUDP, PYCR1, RAD21, RAD9B, RARRES2, RERGL, RIMBP2, RPL12,
RPL3, RPL36A, RPS12, RPS4X, RUNDC3A, SARS1, SDSL, SEC63, SEPTIN12, SERINC4, SIDT1, SLC10A4, SLC22A3, SLC38A11, SLC7A11, SLC7A5, SMARCC2, SMC1A, SMIM41, SNCB, SPDYE2B, SPICE1, SPINK14, STARD6, STC2,
SULT1A1, SULT1E1, SYT15, TBATA, TBPL2, TBX10, TCF21, TEKT2, TENM2, TIGD3, TMEM259, TNFRSF14, TPT1, TREX2, TRIM23, TRIM67, TSC1, TTC28, ULBP1, UPB1, UTS2R, VASH2, VAX2, VHLL, VILL,
WDR19, ZBTB7B, ZCCHC14, ZGLP1, ZHX2, ZNF12, ZNF461, ZNF541, ZNF575, ZNF705B
